# LJP006 HME1 3H-AZD-8055-0.37

Organism: Homo sapiens
Source: Enrichr library LINCS L1000 Chem Pert
Set type: genes differentially expressed after treatment with a drug or compound
Resource: https://clue.io/

Up-regulated or higher (47):
SFTPB, EREG, CEACAM6, IGFBP5, SOD2, IL6, SERPING1, CLU, LPL, ALDH1A3, ADA, IGKC, CMAHP, ABCA1, CXCL2, IQGAP1, TNFAIP6, CARMIL1, RBPMS, CXCL3, PER1, SIK1, TSC22D1, TLR4, TFPI,
F3, RUBCNL, MMP9, TNFAIP8, DKK1, TREM1, TBXA2R, GLUL, CPS1, CNR1, ICAM1, HP, HES1, EIF1AY, TPD52L1, ACKR3, PLCB4, CD24, TBX2, KDM5D, SFTPA2, LBP

Down-regulated or lower (35):
- HAT1 (histone acetyltransferase 1)
- TM9SF3 (transmembrane 9 superfamily member 3)
- SFN (stratifin)
- PRNP (prion protein (Kanno blood group))
- ZNF593 (zinc finger protein 593)
- ID1 (inhibitor of DNA binding 1)
- MTERF3 (mitochondrial transcription termination factor 3)
- PAK1IP1 (PAK1 interacting protein 1)
- DLK1 (delta like non-canonical Notch ligand 1)
- KAZN (kazrin, periplakin interacting protein)
- RCBTB2 (RCC1 and BTB domain containing protein 2)
- FASTKD5 (FASTK mitochondrial RNA regulator 5)
- NTRK2 (neurotrophic receptor tyrosine kinase 2)
- HEATR1 (HEAT repeat containing 1)
- VDAC1 (voltage dependent anion channel 1)
- CDC25A (cell division cycle 25A)
- PRUNE2 (prune homolog 2 with BCH domain)
- MFAP2 (microfibril associated protein 2)
- TUBB2A (tubulin beta 2A class IIa)
- LGALS1 (galectin 1)
- SRSF6 (serine and arginine rich splicing factor 6)
- CCNE2 (cyclin E2)
- TIGAR (TP53 induced glycolysis regulatory phosphatase)
- PTP4A2 (protein tyrosine phosphatase 4A2)
- SLC7A11 (solute carrier family 7 member 11)
- SNAP25 (synaptosome associated protein 25)
- MAT2A (methionine adenosyltransferase 2A)
- PTGDS (prostaglandin D2 synthase)
- EEF1A2 (eukaryotic translation elongation factor 1 alpha 2)
- CCND2 (cyclin D2)
- LAMP5 (lysosome associated membrane protein 5)
- MDK (midkine)
- FKBP4 (FKBP prolyl isomerase 4)
- MRPS2 (mitochondrial ribosomal protein S2)
- G3BP1 (G3BP stress granule assembly factor 1)
